Gene set: EIPA
Species: Homo sapiens
Database: Enrichr library Proteomics Drug Atlas 2023
Set type: proteins whose abundance changes after treatment with a compound
Resource: https://www.nature.com/articles/s41587-022-01539-0

Up-regulated or higher (149):
SLC38A2, MMADHC, DUSP5, PLAU, NT5E, RNF185, ITGA6, INPP5J, APOB, FAM241A, AKAP12, PDCD4, HSD17B7, PSPH, SERPINB8, CAVIN3, SLC38A10, DGKD, B4GALT5, CTHRC1, RAB17, JUND, PCK2, SENP7, PCLO,
DHCR7, ESAM, ABHD3, MTR, PRELID3B, MT2A, KCNN4, WHAMM, CYP20A1, GAS6, LRP10, BMERB1, GRN, SERPINE1, TMEM179B, SLC7A11, SPRY4, IFRD1, RNF149, IGFBP6, SOCS2, LAMC2, PRSS8, PPARD, UBE2A,
HGFAC, CEBPB, UPP1, ELL2, RIOK3, SUGCT, STC2, CYP51A1, ABCC3, LRATD2, NR4A1, NEIL1, SEZ6L2, ACSS2, MSMO1, PRELID1, IDI1, PPP1R11, RBCK1, MVD, CCDC150, ZFP36L1, TIMM10, DGKH, ARHGEF2,
CTSL, HRH1, GALNT4, ERRFI1, LDLR, FGF19, SCD, FDFT1, SLC25A39, CD63, CALCOCO2, ZNF22, S100A16, TMEM128, PLAUR, NCOA4, PECR, MT1F, SESN2, SLC9A1, TTLL4, SLFN5, OSMR, MRAS, HYLS1,
USP12, TSPAN3, TNFRSF1A, AGPAT4, P2RX4, SH3BP2, MT1X, AXL, HMGCS1, ITM2B, FSD1L, NBR1, TNFRSF10D, PTOV1, SLC25A32, JUNB, GINM1, NDFIP1, ITGA2, KLF4, DUSP4, SDC4, ACAT2, EXTL2, FOSL1,
MAFF, WIPI1, DHCR24, OASL, NEMP1, NRP1, ANGPTL4, SLC20A1, MVK, NIBAN1, AREG, FDPS, ITM2C, LAMB3, TNFRSF6B, SQLE, TAX1BP1, ELOVL6, CST6, IGSF8, FOSB, SLC25A28, TNFRSF10B, PHF1

Down-regulated or lower (145):
- AARS2 (alanyl-tRNA synthetase 2, mitochondrial)
- GALT (galactose-1-phosphate uridylyltransferase)
- TMEM223 (transmembrane protein 223)
- SPSB3 (splA/ryanodine receptor domain and SOCS box containing 3)
- CEP250 (centrosomal protein 250)
- SCO2 (synthesis of cytochrome C oxidase 2)
- MDM2 (MDM2 proto-oncogene)
- MRPL24 (mitochondrial ribosomal protein L24)
- ESRRA (estrogen related receptor alpha)
- MRPL41 (mitochondrial ribosomal protein L41)
- MRPL11 (mitochondrial ribosomal protein L11)
- AFG1L (AFG1 like ATPase)
- MRPL19 (mitochondrial ribosomal protein L19)
- MRPL21 (mitochondrial ribosomal protein L21)
- SDHAF3 (succinate dehydrogenase complex assembly factor 3)
- GCAT (glycine C-acetyltransferase)
- MRPS12 (mitochondrial ribosomal protein S12)
- CDCA4 (cell division cycle associated 4)
- PLXND1 (plexin D1)
- MMAA (metabolism of cobalamin associated A)
- MTIF2 (mitochondrial translational initiation factor 2)
- COQ7 (coenzyme Q7, hydroxylase)
- TMLHE (trimethyllysine hydroxylase, epsilon)
- MRPL47 (mitochondrial ribosomal protein L47)
- CARS2 (cysteinyl-tRNA synthetase 2, mitochondrial)
- SOX4 (SRY-box transcription factor 4)
- CLPP (caseinolytic mitochondrial matrix peptidase proteolytic subunit)
- BCS1L (BCS1 ubiquinol-cytochrome c reductase complex chaperone)
- ABCB10 (ATP binding cassette subfamily B member 10)
- MRPL14 (mitochondrial ribosomal protein L14)
- YME1L1 (YME1 like 1 ATPase)
- GADD45GIP1 (GADD45G interacting protein 1)
- SLC30A9 (solute carrier family 30 member 9)
- MTERF3 (mitochondrial transcription termination factor 3)
- ACAD10 (acyl-CoA dehydrogenase family member 10)
- MRPS11 (mitochondrial ribosomal protein S11)
- UHMK1 (U2AF homology motif kinase 1)
- PCLAF (PCNA clamp associated factor)
- RASAL1 (RAS protein activator like 1)
- DNAJC19 (DnaJ heat shock protein family (Hsp40) member C19)
- CCDC138 (coiled-coil domain containing 138)
- SGSM1 (small G protein signaling modulator 1)
- CDC25A (cell division cycle 25A)
- COX7A2L (cytochrome c oxidase subunit 7A2 like)
- MRPL23 (mitochondrial ribosomal protein L23)
- MRPS5 (mitochondrial ribosomal protein S5)
- UQCC1 (ubiquinol-cytochrome c reductase complex assembly factor 1)
- PDSS1 (decaprenyl diphosphate synthase subunit 1)
- TMEM65 (transmembrane protein 65)
- RSAD1 (radical S-adenosyl methionine domain containing 1)
- MRPS33 (mitochondrial ribosomal protein S33)
- MRPS34 (mitochondrial ribosomal protein S34)
- SDR39U1 (short chain dehydrogenase/reductase family 39U member 1)
- POLRMT (RNA polymerase mitochondrial)
- COA3 (cytochrome c oxidase assembly factor 3)
- NMNAT3 (nicotinamide nucleotide adenylyltransferase 3)
- MRPL27 (mitochondrial ribosomal protein L27)
- PTPN21 (protein tyrosine phosphatase non-receptor type 21)
- MALSU1 (mitochondrial assembly of ribosomal large subunit 1)
- SORT1 (sortilin 1)
- MRPL48 (mitochondrial ribosomal protein L48)
- MRPS15 (mitochondrial ribosomal protein S15)
- ARSK (arylsulfatase family member K)
- MNX1 (motor neuron and pancreas homeobox 1)
- SLC43A2 (solute carrier family 43 member 2)
- TYMS (thymidylate synthetase)
- GPATCH3 (G-patch domain containing 3)
- MRPS25 (mitochondrial ribosomal protein S25)
- COX15 (cytochrome c oxidase assembly factor COX15)
- FASTKD2 (FASTK mitochondrial RNA regulator 2)
- MLYCD (malonyl-CoA decarboxylase)
- FASTKD4 (FASTK mitochondrial RNA regulator 4)
- COQ9 (coenzyme Q9)
- NOA1 (nitric oxide associated 1)
- NME6 (NME/NM23 nucleoside diphosphate kinase 6)
- SURF1 (SURF1 cytochrome c oxidase assembly factor)
- SMOX (spermine oxidase)
- ARHGEF35 (Rho guanine nucleotide exchange factor 35)
- LAMA5 (laminin subunit alpha 5)
- NSUN3 (NOP2/Sun RNA methyltransferase 3)
- MRPL51 (mitochondrial ribosomal protein L51)
- KITLG (KIT ligand)
- ATPSCKMT (ATP synthase c subunit lysine N-methyltransferase)
- METTL15 (methyltransferase 15, mitochondrial 12S rRNA N4-cytidine)
- NIPA2 (NIPA magnesium transporter 2)
- BOLA3 (bolA family member 3)
- MTG1 (mitochondrial ribosome associated GTPase 1)
- SUCLA2 (succinate-CoA ligase ADP-forming subunit beta)
- DEPDC7 (DEP domain containing 7)
- MRPS6 (mitochondrial ribosomal protein S6)
- TMEM70 (transmembrane protein 70)
- ISOC2 (isochorismatase domain containing 2)
- MRPS21 (mitochondrial ribosomal protein S21)
- KSR1 (kinase suppressor of ras 1)
- SKP2 (S-phase kinase associated protein 2)
- MRPL38 (mitochondrial ribosomal protein L38)
- TMED3 (transmembrane p24 trafficking protein 3)
- LIMCH1 (LIM and calponin homology domains 1)
- VWA1 (von Willebrand factor A domain containing 1)
- LYRM1 (LYR motif containing 1)
- MRPL43 (mitochondrial ribosomal protein L43)
- IDH3G (isocitrate dehydrogenase (NAD(+)) 3 non-catalytic subunit gamma)
- ZRANB1 (zinc finger RANBP2-type containing 1)
- MRPL33 (mitochondrial ribosomal protein L33)
- CLPX (caseinolytic mitochondrial matrix peptidase chaperone subunit X)
- MRPL28 (mitochondrial ribosomal protein L28)
- MCUB (mitochondrial calcium uniporter dominant negative subunit beta)
- RBFA (ribosome binding factor A)
- MRPL9 (mitochondrial ribosomal protein L9)
- PDK2 (pyruvate dehydrogenase kinase 2)
- NDUFA6 (NADH:ubiquinone oxidoreductase subunit A6)
- MICU1 (mitochondrial calcium uptake 1)
- CISD3 (CDGSH iron sulfur domain 3)
- PJA2 (praja ring finger ubiquitin ligase 2)
- GATC (glutamyl-tRNA amidotransferase subunit C)
- NGRN (neugrin, neurite outgrowth associated)
- MRM2 (mitochondrial rRNA methyltransferase 2)
- MRPL18 (mitochondrial ribosomal protein L18)
- CHCHD6 (coiled-coil-helix-coiled-coil-helix domain containing 6)
- CHCHD1 (coiled-coil-helix-coiled-coil-helix domain containing 1)
- MRPL35 (mitochondrial ribosomal protein L35)
- ABCB1 (ATP binding cassette subfamily B member 1)
- MRPL20 (mitochondrial ribosomal protein L20)
- NUDT8 (nudix hydrolase 8)
- ZDHHC3 (zDHHC palmitoyltransferase 3)
- METAP1D (methionyl aminopeptidase type 1D, mitochondrial)
- FASTKD3 (FASTK mitochondrial RNA regulator 3)
- ENDOG (endonuclease G)
- MRPL37 (mitochondrial ribosomal protein L37)
- MTFMT (mitochondrial methionyl-tRNA formyltransferase)
- MRS2 (magnesium transporter MRS2)
- MRPL57 (mitochondrial ribosomal protein L57)
- ODC1 (ornithine decarboxylase 1)
- RNF6 (ring finger protein 6)
- ZMYND19 (zinc finger MYND-type containing 19)
- MTRF1L (mitochondrial translation release factor 1 like)
- GUF1 (GTP binding elongation factor GUF1)
- MCUR1 (mitochondrial calcium uniporter regulator 1)
- NADK2 (NAD kinase 2, mitochondrial)
- MRPL4 (mitochondrial ribosomal protein L4)
- AZGP1 (alpha-2-glycoprotein 1, zinc-binding)
- NDUFAF2 (NADH:ubiquinone oxidoreductase complex assembly factor 2)
- MRPS14 (mitochondrial ribosomal protein S14)
- NFU1 (NFU1 iron-sulfur cluster scaffold)
- ALKBH1 (alkB homolog 1, histone H2A dioxygenase)
